# GSE171175,GSE171181 1 V 0 E7107 HUMAN

Organism: Homo sapiens
Source: Enrichr library RummaGEO DrugPerturbations 2025
Set type: genes differentially expressed after treatment with a drug or compound
Resource: https://rummageo.com/

Up-regulated or higher (1591):
CAP1, ZNF671, RPL38, AJM1, BTBD9, TSPYL1, TSLIG2, PRR14L, RFX7, ERN2, SURF6, ARHGAP17, ZNF568, SPRING1, VPS26A, SYF2, CYB5D1, ZNF709, TMEM269, KIF18B, SLC12A8, CD160, CCDC186, SAFB, MACO1,
CYLD, SLC25A18, RPL15, TIGAR, UBL5, RNASE3, LUZP1, GRIA4, MAP1S, SMCR8, TRPM4, ARRDC3, DNAJB4, ALAS1, C1orf52, LONP1, NFAT5, PML, RNPS1, NUDT17, HUS1, QSER1, ZC3H13, CCAR2, C8G,
SMPD1, CYP3A5, KPNA4, TSC22D3, PNRC1, CEMIP2, ZNF629, KLHL36, LRP10, PHF20L1, ANKRD11, ADAM21, WIPI2, KIF20A, COL11A2, PAN3, LGALS8, PIK3CA, CAMLG, BTN2A1, ZSCAN32, SMG8, KDM7A, ATP6V1E1, RAB5B,
JAM2, ZNF439, STIL, ZNF653, GMNN, TNIP1, WDR37, DCAF12, HELB, ZNF84, POFUT2, CBFA2T2, LAMTOR3, CCNB2, PEX5L, RAB30, MCL1, ZMYND8, KAT6B, SBNO2, CREBBP, CDC42SE1, MARCHF8, TLN1, PAK4,
UBAP1, SSH2, MXD1, ATOSB, CENATAC, EIF3F, UBXN7, FBXO28, METAP1, COL20A1, IGF2R, SNRNP200, DESI2, CCDC97, SUSD2, ZNF571, HEATR9, SLC9A1, IL20RB, ACTN4, ZKSCAN1, SLC5A10, GID8, VGLL4, C2orf69,
RRM2B, PPARD, CENPA, ZNF92, GZF1, FBXO32, EIF4E2, WRAP53, NAGPA, ANKRD40, KCTD10, PLEKHO2, RRAGC, SYT12, SLC30A7, HMG20A, CLIC4, FOSB, TAF13, PODXL, ATF7, CRK, SNX11, KDM3A, IDH1,
RNPC3, DEF6, ARHGAP9, CNOT12, NFE2L1, ZNF570, TMEM184B, PIK3R5, RYBP, ZNF394, THAP3, ZFAND5, GTSE1, KLHL6, CERT1, UPK3B, ALDOB, CCDC62, GPATCH3, MYLK3, GARRE1, CCDC12, SERTAD3, IBA57, CCNG2,
FOS, AXIN1, FRMD4B, ALPK3, DYRK1A, LMTK2, CLCC1, ZDHHC5, YKT6, LAMB1, CEP89, LASP1, VCPIP1, C1orf116, CASTOR2, RPS13, ARID1A, PSAT1, TMEM236, XPO7, RPS6KL1, POMK, CNTF, RPAP2, AXIN2,
WAC, MBOAT4, ZNF267, FBXO6, HAVCR2, ZBTB43, CNEP1R1, PIK3C2B, CHRNA9, ZNF343, SOS1, AIRIM, USP38, SRSF4, SNX9, HNRNPR, RLF, NAALAD2, ADAR, PPIL4, FBRS, EPHX1, RANBP6, BLOC1S3, ARHGAP30,
RPL4, TRMU, BRPF3, IST1, OGA, RPS21, ZNF549, ID1, STK35, UGCG, GCC2, MINDY1, BPTF, LPGAT1, PROC, ADNP, KTI12, PBXIP1, PDE1B, TOB2, GARIN1A, RPS7, ZNF462, MAP3K9, PUM1,
ZNF829, HBP1, ZNF175, ANKRD42, RNF111, SFMBT2, ZNF426, ARF1, KLF6, YLPM1, RPL13A, SCAF1, GCNA, BAHD1, KLHL11, PIK3CG, HDGF, BIRC2, BFAR, MTMR7, KLF9, SUFU, SLC38A2, C6orf62, SGK1,
RNFT2, RBBP5, RPL18A, PKNOX1, ZNF335, PRX, TSSC4, PPIL3, RBM22, TMEM115, ZNF136, CDCA2, ZFAND2A, ZNF805, TAGAP, TSC22D2, GPR107, PHF12, MAP3K13, PPP2R2D, SRGAP2, KIF9, SNRNP48, SH3BP5L, GPATCH8,
GCNT7, SYS1, PROSER1, KCNAB1, BSDC1, FOXK1, TNFRSF10D, TROAP, MAP2K6, PPAN-P2RY11, JADE2, ZNF559-ZNF177, VPS18, ZNF597, RSL24D1, TAF4, DPEP3, TAOK1, CACTIN, ZNF432, DNAH14, ASB6, MATR3, RRAS, TADA2B,
NUMA1, ITGA5, SLC30A1, SETD1A, APOBR, TYW3, TBC1D17, METTL16, USPL1, DYRK1B, MKRN1, TMBIM6, SIGLEC15, LAMP2, CPM, AQP6, CSNK1G1, GJB7, GLTP, ACKR5, ASXL2, ZSWIM1, PROX1, RBSN, CTSK,
ARHGAP35, ZMYM5, TGFBRAP1, WNT4, ZFTA, WWTR1, CLCN6, FAU, FRS2, RPL18, CHD6, RAPGEF2, TBCEL-TECTA, RND1, BAK1, SP8, CHRNA10, CPNE2, BNIP2, FRMD3, RPL23, TUBA1C, YTHDF1, SLC25A44, DNAJC25,
FBXL2, FBXO3, KIAA1549, RGS14, SRCAP, DUSP12, GSK3A, BPGM, CIITA, ZSCAN29, PLK1, KIF4A, LATS1, IFIT1, GGN, PDPK1, FBXL18, STK11IP, WASF2, MED26, MAP7D2, HSP90AB1, BCL10, CENPE, CENPF,
ZFX, KDM4B, MCC, KMT2B, KLF12, TMOD3, WTIP, REEP4, IRF2BPL, DOK2, THUMPD1, SOCS4, DNMT3B, ZNF160, NRDE2, SFPQ, MSL2, ZMAT3, ZNF557, PIAS4, EPG5, GAN, DCUN1D2, SPTBN5, PLEKHM1,
RESF1, ANKRD52, RPL32, ETV3, ZNF721, TSPAN14, ZNF585A, LIX1L, ACTR5, RPL35A, RELA, ZNF317, OTUD3, NOTCH2, GABPA, ATP6V1G2, TSC1, WIPF2, GRB2, MTMR3, SF3B3, OR52K1, KIF14, DNAL1, OR10Z1,
CLEC18A, IPCEF1, KCTD2, ZDHHC3, ESAM, DYNC1H1, ZZEF1, SLC67A2, ASPM, ARCN1, FEM1C, ZNF12, FAM168A, RC3H1, RNMT, CTDP1, TOMM20, AFF4, SLC25A30, EEF1B2, IP6K2, PDZK1, KIAA0040, RPL17-C18orf32, NDE1,
RPL3, DFFB, LCOR, MAP3K2, DERL2, UBE2O, CDYL2, WHAMM, NME1-NME2, DOK3, ZNF155, EFCAB14, LAPTM5, CHIC1, SLC3A2, GFOD2, UBAP2L, MTPN, MYT1, GTF3C4, SZRD1, PAQR7, TXLNA, RPS18, SFSWAP,
ADRM1, MYH9, MAPK13, KLHDC10, GABRR2, KCNE5, SAMD8, DAPP1, AVIL, CNOT4, UNC119, ANKRD6, MASP2, ABITRAM, MTHFR, SEC61A2, HMGN4, ADD1, RARA, TRAF6, ZNF513, RERE, GATAD2B, ZNF416, CSRP2,
RETREG3, ALKBH7, PSPN, ATXN3, OTUD7B, ZIK1, SBNO1, POLR1A, KLHL24, SLC25A6, ZNF581, SETD2, SPRY4, TMEM184C, FOXO3B, HELZ, USP42, SMN1, DCAF7, TRAPPC10, HIC2, YPEL5, TAGLN, ZNF362, MEPCE,
AKIRIN1, RPS27, MKI67, JMJD6, UPF1, AAR2, EIF1AD, STRN4, RTL9, CLDN15, ZNF10, TULP4, SLC16A14, NSD1, NSA2, OMG, ZFPM1, CTNNA1, PLAGL2, TAGLN3, ZFP82, RNF24, CSNK1D, RPL29, BAZ2A,
FES, ITM2B, TOP1, BTN3A3, AFG2B, TAF1D, PKM, DBF4, C1QTNF12, FAM53C, CRHR2, SUOX, DHX38, KIDINS220, SON, RFX1, KMT2C, ZNF383, TNFSF13B, TWF1, SCG5, UBALD2, TMEM127, SNX27, SYTL2,
FOXO4, SLC7A11, IFIT2, PRKCD, MBD1, EDC3, EOLA2, NPRL3, OTUD1, RPL6, HECA, CNOT3, C20orf204, SNIP1, SH3D19, ZC3H12A, KPNA6, ZNF341, ZNF420, TEP1, BRD2, MSN, ZBTB5, RPL7, PGAP1,
SRF, MLLT10, ASB7, PTBP2, CCNT1, FSTL1, TERF2IP, TUG1, SPTY2D1, NRAS, ZNF484, DNAL4, PRR11, LRIT3, ZNF436, GRK7, PRR12, CCDC81, PLEK2, CCNB1, AAK1, NNAT, ZFYVE27, ZNF8, COL12A1,
AJUBA, SETD1B, RNF38, PLCXD2, MOK, BRWD1, ATMIN, GOLGA2, DRC1, ZFP64, ULK1, PDCD4, UBALD1, CALM2, AHDC1, ANKRD12, SACK1D, MED17, TBCC, ATG16L1, IL17RA, DHX9, ATG14, KDM5C, TRIM59,
ZNF26, ZFC3H1, RPS19, TLK2, SMAD7, CDKL2, TP53BP2, UNKL, PRDM2, TPM3, ZNF24, MED9, ADRB1, BLNK, EXOC8, ZNF654, GREB1L, TPRG1L, POU2F1, BOD1L1, CHERP, PPP1R15B, TAB2, NR2C2, ZNF699,
ABRACL, ZNF292, SAP18, BIRC5, CCSAP, FTH1, MAP2K3, TMEM81, ZYG11B, ARL6IP1, BRAF, ZNF268, ZNF579, OSER1, CHGB, PRDM15, CASP8, SERINC5, RPP14, RBM33, ATP6V0D1, ZNF329, ZNF773, MLANA, CRYBG3,
HIF1AN, KLHL28, SPATA2, NRBF2, MED13, ALKAL2, PANK2, NEXMIF, FBXW2, RPL37, GTF2F1, MARCHF3, PSRC1, LNPEP, RABGGTB, DEPDC1, LDAF1, CTNND1, WDR47, HSPA1B, LRRC37B, AP2B1, ABI1, SLC6A4, LPP,
RAB12, GOLGA4, VN1R1, KBTBD6, FNDC7, CDK11A, NUFIP2, STING1, ESPL1, ZNF791, IGHMBP2, PRRC2B, LRRC57, FOXO1, PHC3, RNF4, ISY1-RAB43, KANSL1, RPL27A, RPS24, POC1B-GALNT4, MINDY2, CNOT8, IQUB, POLR2A,
ZNF697, CDCA8, CRY2, SLC38A1, ATXN7, GRTP1, MOB1B, GHITM, MED15, SERPINH1, TPD52L2, TSC22D4, DHX8, KDM4A, ZFP36L1, TLE3, NEXN, TXNL4B, MTMR12, CNNM4, ZNF189, RNF185, KCND1, MARK2, ARRB1,
SRC, ZRANB1, SAT2, SF3B6, LSM14A, WDR20, SESN1, FLII, TESK2, ATP6V1D, ZKSCAN8, ZBTB9, PRPF18, MTRF1L, WBP1L, SLC71A1, TET2, TPX2, SIDT2, BICRA, PTGES2, EIF4B, DDX6, RPS11, CYP3A7-CYP3A51P,
NOMO3, CLN3, ZNF707, TOM1L2, FNIP1, UBOX5, CEP95, PCGF1, INCENP, CUL4B, IP6K1, TMEM248, USP30, ZNF30, GOSR1, EIF1, ZNF77, HSD17B11, UBAP1L, VIM, CLDN12, CLTA, KMT5A, HEXIM1, GLIPR1,
DOLPP1, SEMA4D, BCL9, ZCCHC14, ZNF35, BICD2, ZNF764, KHDC4, BAG3, CCNK, KLHL15, MEIOC, ARPC5, ZSWIM4, EPC1, ZNF547, RAB7A, FRMD4A, CDK12, KCNE4, APP, AGO1, RBMS2, NDRG1, TSHZ1,
PDRG1, MS4A4E, CCDC17, ZNF319, CCDC13, ZNF430, AP1M1, WRNIP1, RAB8B, ITPKB, PLEKHM3, ESCO1, KIAA0232, JMJD1C, LMBR1L, ZBTB6, NLGN3, FAM110A, DIDO1, PIK3R1, TYW1B, NBPF10, SYCP3, NAIF1, CHAC1,
ZNF275, ARID3B, MBNL2, TET3, SETD5, CATSPER3, TBC1D13, ZNF211, NECTIN4, KHNYN, CD44, HSPA13, HEBP2, ZNF16, SRRM5, INSR, CALHM2, JARID2, GABARAPL1, TTK, LVRN, ADORA2A, RPS23, RRH, KIF21B,
GUCA1B, DDR2, ZNF224, RBM18, ZNF263, PIK3IP1, MBD5, CMTM6, NPIPB12, DCP1A, UHMK1, FAM222B, KLHL20, KBTBD2, ARL6IP5, KDELR1, ZNF567, SLC22A1, ZNF569, NUDT4, RMP64, CASP3, EHD1, RASL11A, RAD54L2,
ZNF888, ERMP1, RBBP6, WASHC2A, ZDHHC7, RACGAP1, AKIRIN2, SAMSN1, SDCBP, FHIP2A, MYH11, SSH3, FBXL20, ZNF823, C3orf62, RIGI, NUMB, CILK1, WDR26, TRIR, ASB1, ZNF23, GPBP1, ZNF404, ZNF107,
RPL5, IGBP1, FAM32A, B4GALT4, IFIT1B, MED13L, CCDC6, EYA3, ZNF142, LSG1, MRPL44, RPS6, PCF11, PHKG1, RAB21, AKT1S1, GPATCH11, RREB1, RPL14, MTSS1, USP19, TRMT44, MIURF, SIN3B, TANK,
BTG1, MAP1LC3B, FZD2, LHFPL2, CACUL1, S1PR3, DAZAP1, SNX33, COX19, CDKN1B, SYCP2, DOHH, ZNF419, INO80D, UBE4A, EZH1, SAR1B, SEPHS1, BTBD10, KCNH8, FGF11, THRAP3, TCP11L2, ZNF652, TBX19,
DSCAM, TYW5, ITPRIP, CA14, CCNF, PPP3R1, SARAF, SLC15A4, SMAD6, POLR3F, SPPL3, ZNF441, RNASE1, ZNF140, CKS2, MIDEAS, EEF1A1, EPGN, EEF2, MYO1E, SERINC1, LSMEM1, SLC35B2, PRPF3, FUBP1,
TOLLIP, TFAP2E, DNAJC5, RAB22A, TECTA, IQCE, RBAK-RBAKDN, BNIP3, MAML1, NQO1, SGO2, BMF, MYLK2, HAL, EEF1G, AOC3, RHEBL1, SGPL1, TOGARAM1, FAM20A, IRF9, NID2, CSNK2A2, REXO1, RPS9,
CLBA1, DAZAP2, CRTC2, ATP6V1C1, POTEF, ZC3HAV1, ACVR2A, CTDSP2, CCR6, GBP2, SNX18, SLC39A7, TNRC18, ZNF121, PLA2G10, RNF39, HLA-E, CELF1, MIDN, KLHL18, HIVEP1, KCTD13, TMED7-TICAM2, CCNB1IP1, ARHGEF3,
ATOSA, METTL22, ARID3A, WDR82, RBM15, YWHAB, AMZ1, ZFAT, FAM168B, MANBAL, HMGCR, ATP6V1A, NAA60, IQCN, ZNF134, PPP1R18, MOB1A, TRIM38, KCNT1, RPS16, CRKL, MTHFD2, MKRN2, ZFYVE26, ZNF3,
ARHGAP19, TM9SF3, R3HCC1, TUBB2A, ZNF410, PRKACB, CTNNB1, S100A4, SP2, TFG, C1orf162, UBE2S, RPS28, CD48, NKIRAS2, ZNFX1, ADM2, ILRUN, PIM3, NUSAP1, ORAI3, LIN7C, PYGM, ZBED6, SRP14,
EAF1, SRGAP2C, PIGG, SCAF4, LRIG2, TUSC2, ZNF395, DRP2, LDB2, RPL37A, NACC1, MAP3K3, ZNF628, FEM1B, GMEB2, BCL9L, CCDC134, ZNF28, NOA1, SESN2, EEIG2, GIMAP6, WASHC2C, ZNF510, CD200R1,
UBN2, TMEM185A, PTPN23, THSD1, NBPF1, RPL19, ERVK3-1, KMT2E, CDK7, RANGAP1, NT5DC4, OVGP1, BNIPL, MICA, RABEP2, GRPEL2, ZHX1-C8orf76, ZNF333, MSL1, PRDM10, KLHL41, EP300, EXTL2, TREML2, SERTAD1,
ZKSCAN5, SLC7A6OS, POM121, XIAP, MYL12B, ZFAND3, GOLGB1, ZNF609, TTBK2, TGFBR1, B4GALT5, CFP, BANP, ZNF469, EBLN2, SCAMP2, PPP1CC, POLR1D, CREBRF, SLC26A3, COG7, ATP6V0A1, TMEM63B, KDM2A, ISCU,
CAB39, ADCY10, TBC1D20, ZNF761, DEPDC7, HMGB2, PLEKHB2, HYCC2, GNAT2, LRP6, CLPTM1, MBNL1, AOC2, FYN, MAFG, ARHGAP5, ENTPD4, AHCYL2, SEC61A1, NEURL1B, SMG7, YWHAZ, STK40, CBL, GPR83,
EIF5, ELMO2, ARHGEF2, SLC18A2, BRD1, ICOS, TMEM222, MPHOSPH10, ABTB2, CENPC, ZCCHC8, FAM8A1, LOX, ASH1L, ERVW-1, ZNF44, RUNDC1, RSL1D1, CEPT1, REST, TRIM11, WDR45B, DCTN6, MBTPS1, NFE2L3,
DDA1, PPP2CB, NOL9, ZSCAN2, HSBP1L1, PLIN3, SQOR, WNK4, FOXJ3, ANKS1A, THG1L, DPP8, ZNF714, SEC24C, RAB2B, PRPF39, TOR1AIP2, ZNF407, ERN1, ZNF440, KCTD5, PPP2R5D, KCNS1, ZNF304, VAMP3,
ORM2, NDRG4, ITM2C, KDM5B, TGOLN2, WFIKKN1, C18orf32, CHD8, KIF3B, ZFP30, GOLGA6L4, C11orf42, FAM133B, LRTM3, PDZD8, SHC1, PDE4D, GABARAP, ZKSCAN4, JMY, ZNF350, CHD4, ACOT12, TFIP11, MAP3K12,
RPS5, DSTYK, FTL, KDM6B, CEP97, ZBTB49, PCNX3, KLHL21, LDLRAP1, CALB1, ALDH8A1, PDE6C, TMED3, SETD6, ZNF646, ZNF548, LAMP1, RALGAPB, ATP6V0C, KLK14, RPS27A, MTMR14, VPS72, APOE, MUL1,
ATF7IP, NDEL1, E2F6, RNF19A, USF3, DYRK2, POLR2J2, MKRN3, BCLAF1, RNF19B, CMYA5, NKAPD1, PTTG1, ZNF180, DOK4, ESS2, STARD3NL, GNRH1, TMCO1, ZNF14, RO60, KIAA1614, KBTBD4, MRFAP1L1, SLC43A2,
XKR8, IRGQ, ELK4, CHMP4B, CRAMP1, ADIPOR2, NAPB, ARHGAP31, B3GNT4, CFLAR, RPL22, ZNF540, ARK2N, NKRF, BSN, RNF145, IFNGR1, SNURF, CNNM2, PARD6G, SRGAP2B, RNF103, BTBD7, DHX16, IRS2,
RDH16, IDS, AREL1, IGF1R, SENP5, PPP1R36, FBXO22, ACVR1B, RHBDD3, VPS53, FRAT2, CUL3, MMAB, ATXN1L, RAB5C, MTG2, GSDME, ZNF669, ZBTB7A, ANP32B, SLC25A34, RPS10, ZNF776, CCNA2, FNDC3A,
PRAG1, TMT1A, AKAP9, NME9, RNF6, ZBTB38, CCNG1, ZNF431, MBIP, TMEM161B, SRGN, SECISBP2L, DCK, SLC2A3, FBXO31, PHF21A, B4GALNT2, SUN2, NPC2, ZNF322, ICE1, ZNF600, AP5Z1, AP3M1, UBE2C,
SNN, RPL26, PMS2, EXD2, PPP4R3A, KMT5B, AMMECR1L, SSR2, ZNF778, ECSIT, YY1, FITM2, MEF2D, CBLL1, TKT, POM121C, MAP3K19, PLOD3, MAPKBP1, ARRDC2, PPP1R15A, HAPSTR1, TNRC6B, RC3H2, KIF3C,
RAB5A, NEK2, ISL2, ZNF793, AHNAK, MARF1, PHACTR3, ETNK1, ZNF461, WASL, RCAN3, PIF1, TACC3, TTC39A, TRIM4, FLCN, CRLF3, BCO2, GCC1, AP3D1, FBXO11, ARL5B, PPP1R3D, RPL34, TPT1,
MICB, NCOA2, ZNF337, CASZ1, ZIM3, TOB1, ZNF708, HINT3, TIPE1, QRFP, ZNF844, ZNF564, FAM43A, LIMA1, LRTOMT, HMBOX1, TRERF1, AURKC, RPS15A, SLFN12, ZNF792, GABARAPL2, ZNF845, ZNF428, ATG9A,
CKAP2L, OAZ2, SPOPL, ZNF227, PRPF8, FURIN, GPD1, ACBD3, DNAJB2, NCOA3, VPS26C, EXPH5, ANG, TCF20, DAGLB, IL12RB2, RTN4, RGS1, GIPC2, GOLGA7B, UBE2H, KPNA2, KMT2A, RNF26, RANBP2,
UTP23, SLC39A9, DCAF4L1, WSB1, GPN2, ZBTB20, DCAF1, RANBP10, IL16, ERVFRD-1, YOD1, SH3GLB1, RPS14, IL23A, BRD4, ZBTB34, PRKAB2, ARL8B, NCOA6, ALS2, ZXDB, ERP29, FBXO42, ABLIM1, ZNF256,
FAM24B, TXNDC11, PLAG1, BUD31, ITPKC, PRPF38B, SMOX, MAPK7, CLK3, RIN1, SOCS5, SNPH, RPS25, HMGXB3, ADPRM, QRICH2

Study: GSE171175, GSE171181
